Organism: Homo sapiens
Source: Harmonizome dataset LINCS L1000 CMAP CRISPR Knockout Consensus Signatures
Set type: gene perturbation
Association: gene-gene associations by differential expression of gene A following perturbation of gene B
Measurement: gene expression by L1000 assay

Increased expression (249):
CLEC2B IFI44L TNFSF10 TM4SF1 CXCL10 IFI44 IFI27 CXCL8 PTGS2 IFI6 PSMD10 IFIT1 AP1S2 KYNU AKR1B10 LXN ARPP19 EVI2A BST2 COMMD3 CADM1 AK4 GBP1 ATF3 MAGEA3
LY96 ITM2A PNMA2 ARID4A FN1 GIMAP6 ARHGEF3 LGALS13 GCH1 COMMD10 F2R MSRB2 SLPI FABP5 PTGER4 F2RL1 CD69 CFI CDH2 HERC6 NDFIP1 GJA1 COG7 CHMP5 NDUFAB1
NDUFB5 ARPC5 TSPAN7 CD48 LAPTM4B NRN1 BCL2A1 ID3 CDC42 BEX3 LCP2 CSRP3 HACD1 FCGBP RFK TOX MYBPC1 PEG10 COMMD8 C1QA JUNB CXCL11 COX7B SRGN CYTL1
FABP7 NRCAM GOLT1B IL6ST GGH GMFG IMPA1 GIMAP4 AKAP12 OAS1 CXCL13 IL18 SSR3 ATP5F1C RPS6KA3 PLA2G2A PRKCQ RDX LGALS3BP IFI16 CD200 NDUFB3 GPR65 RARRES1 IKBKE
IFIT3 PEX2 SLC25A24 ISG15 IL13RA2 CHMP2B ANXA3 AIM2 STOM HOMER1 NXT2 LMO2 GCNT3 IL32 TSPAN6 CPVL ANXA1 EIF2S2 ME2 ATP6V1D RSAD2 GNG10 BDH2 CRIPT SKP1
AKR1C3 ZMYND11 UBE2D1 DDX60 EDEM3 OPTN CNIH1 NUP37 SEC23A DNAJB9 ACSL4 COPS4 CNN3 TCEAL2 SLN HPGDS PCLAF TNNT1 ARHGAP15 PSMA3 RCN2 STAM OAS2 HIPK3 ID1
SGCE MYOF PRDX4 LPAR6 PTHLH GASK1B GBP2 GSTO1 CGRRF1 MAGT1 CLDND1 PPP2R3C BMI1 PBX1 HPGD MRPL39 TFPI PNO1 CX3CR1 GTPBP8 ARMCX3 DNAJA3 KRT10 TMEM47 FHL1
CASP10 PJA2 UQCRC2 MRPS28 NAB1 XAF1 ABLIM1 MGST2 DKK1 IFIT5 ATG5 SGCB TCEAL1 SAT1 MEF2C SPART MEN1 DOK5 PAQR3 DMD PRSS21 MS4A4A ARL6IP5 RBKS CD34
PSMA6 AQP4 COG5 GTF2H5 VSIG4 OXSM TPM4 RELB NIBAN1 SELENOF FOSB REEP5 SYT11 GDI2 HACD3 CHI3L2 GTF2B VBP1 TRAM1 RAB32 MYO1C SMAD4 SLC16A1 PEG3 ALDH1A1
SELL TAF9B NEDD9 DCK TLR4 IRF1 PFDN4 GNAI1 ACTR10 ARMCX6 HOPX NIPSNAP2 SMAD5 CD2 MRPS33 SELE GNA13 CCNA2 FUT8 SSR1 CD59 SLC35A5 PSMB8 RALB

Decreased expression (250):
SSBP2, BLNK, MGLL, CD9, WASHC4, CRISP3, TCTA, RPS4Y1, YBX3, CTBP2, LOXL1, ANPEP, KDM5D, SORL1, ACADVL, SCGB1D2, SCUBE2, QPCT, APOD, CD81, PLXNB2, G0S2, EIF1AY, ZBED1, HIP1R,
CYP1B1, ANKRD11, COPS7A, CDC20, VAMP1, TTC39A, EIF5B, MBOAT7, CRISPLD2, CRYBG1, INSR, VPREB3, MYBL1, ZBTB18, NFATC3, ZNF395, SCGB2A2, PABPC4, CEBPA, PBX3, SERINC5, SPON2, TCL1A, BRD4, LRRFIP1,
DDX3Y, GRB14, CLIP2, SEC62, DRAM1, INTS1, LEFTY1, CD44, PAX5, MKNK2, ZDHHC11, TM7SF2, BPHL, TMEM131L, OSR2, HOXC10, SPINK1, FOXM1, VPS51, LDOC1, EXPH5, SEMA5A, IQSEC1, CPM, FHOD3,
TSPYL5, ACSL1, POU2AF1, GPNMB, EIF3B, SLC6A8, E2F2, FAM149A, NDUFV1, FBP1, HLA-DQA1, SF3B2, PRKCSH, SLC3A1, GPC1, CDH1, LPCAT1, GAS6, GSE1, MB, CHD4, HPN, LGALS3, TUBB4B, PRKCZ,
TRPM4, PPP1R3C, MAT2A, STEAP3, SCARB1, MAEA, BCR, H1-0, TSPO, ASMTL, LAMP1, MICAL1, TNK2, CIAO3, APLP2, MAN2C1, WIPI2, WDR13, FBXW7, XYLT1, TUBB3, SEPTIN10, PCCA, NVL, SH3BGRL3,
RBM6, TBC1D16, CRYM, LMNB2, LSS, PACSIN2, C2CD2, DPP4, PLAAT3, SKIC2, SLC7A1, AQP9, SPINT1, WNK1, EML3, GJB1, ADCY1, CD79A, ITPR2, PILRB, MLF2, MSMB, RANGAP1, MAD1L1, ATP2A3,
MAZ, ATP6V0D1, HOXC6, CLCN7, SPG7, FGFR3, ESRP2, DEGS1, FAM120A, CPT1A, PELI1, PWWP3A, HYI, PPL, OS9, DDAH1, IRAK1, TACSTD2, VARS1, IPO13, TACC2, PER1, BAHCC1, THOC2, CKAP4,
MARCHF8, JAG2, PF4, BSCL2, NAPA, FASN, PLA1A, REPIN1, EIF6, PTPRE, PLCB3, RHBDF1, GBA1LP, PFKM, KIAA0930, ALDH1L1, UCP2, RPS6KA2, DGS2, TMEM131, CIT, GREM1, MZB1, PLXNA1, TCF7L1,
ACSM3, USP7, DSP, PKD2, AKT1, BCL7A, CAPN1, THY1, UBXN1, BTG1, LRFN4, FBLN2, FARP1, SLC25A1, MYBL2, TNS1, CTSZ, VTCN1, CALCA, NCOR2, SLC24A3, COBLL1, ATG2A, DDX39A, TPM2,
MCM7, ILF3, HDGF, DDX11, EEF1D, COQ8A, MPP1, AP3D1, MFAP3L, PDE4A, GARS1, MTCL1, STX4, ALDH2, CYFIP2, HOXB6, CAMSAP2, DYNC2H1, H2AJ, CBS, HNRNPM, EHD3, RBM10, DVL1, EHHADH

Gene list: CEACAM3
carcinoembryonic antigen-related cell adhesion molecule 3. This gene encodes a member of the family of carcinoembryonic antigen-related cell adhesion molecules (CEACAMs), which are used by several bacterial pathogens to bind and invade host cells. The encoded transmembrane protein directs phagocytosis of several bacterial species that is dependent on the small GTPase Rac. It is thought to serve an important role in controlling human-specific pathogens by the innate immune system. Alternatively spliced transcript variants have been described. [provided by RefSeq, Mar 2013] (NCBI Entrez Gene Database, 1084)
Link: https://ncbi.nlm.nih.gov/gene/1084
